Organism: Homo sapiens
Source: Enrichr library LINCS L1000 Chem Pert
Set type: genes differentially expressed after treatment with a drug or compound
Resource: https://clue.io/

Up-regulated or higher (103):
- ABCA6 (ATP binding cassette subfamily A member 6)
- ACOT9 (acyl-CoA thioesterase 9)
- ACTG1 (actin gamma 1)
- ADCYAP1 (adenylate cyclase activating polypeptide 1)
- ADH5 (alcohol dehydrogenase 5 (class III), chi polypeptide)
- AGK (acylglycerol kinase)
- AHNAK (AHNAK nucleoprotein)
- ALDH7A1 (aldehyde dehydrogenase 7 family member A1)
- AP3B1 (adaptor related protein complex 3 subunit beta 1)
- APBA1 (amyloid beta precursor protein binding family A member 1)
- ARFGEF1 (ARF guanine nucleotide exchange factor 1)
- ARG2 (arginase 2)
- ARID1A (AT-rich interaction domain 1A)
- ASRGL1 (asparaginase and isoaspartyl peptidase 1)
- ATF2 (activating transcription factor 2)
- ATP2B1 (ATPase plasma membrane Ca2+ transporting 1)
- ATP2C1 (ATPase secretory pathway Ca2+ transporting 1)
- ATP6V0A1 (ATPase H+ transporting V0 subunit a1)
- BAX (BCL2 associated X, apoptosis regulator)
- BBS4 (Bardet-Biedl syndrome 4)
- BFSP1 (beaded filament structural protein 1)
- BLK (BLK proto-oncogene, Src family tyrosine kinase)
- BRD4 (bromodomain containing 4)
- BTBD7 (BTB domain containing 7)
- C11orf71 (chromosome 11 open reading frame 71)
- C1orf35 (chromosome 1 open reading frame 35)
- CACNG4 (calcium voltage-gated channel auxiliary subunit gamma 4)
- CACNG5 (calcium voltage-gated channel auxiliary subunit gamma 5)
- CAPG (capping actin protein, gelsolin like)
- CARMIL1 (capping protein regulator and myosin 1 linker 1)
- CBX1 (chromobox 1)
- CCL19 (C-C motif chemokine ligand 19)
- CCL5 (C-C motif chemokine ligand 5)
- CCL7 (C-C motif chemokine ligand 7)
- CCR9 (C-C motif chemokine receptor 9)
- CD33 (CD33 molecule)
- CDV3 (CDV3 homolog)
- CEP68 (centrosomal protein 68)
- CFH (complement factor H)
- CLASP2 (cytoplasmic linker associated protein 2)
- CLU (clusterin)
- COL14A1 (collagen type XIV alpha 1 chain)
- CREB1 (cAMP responsive element binding protein 1)
- CTSS (cathepsin S)
- DAPK1 (death associated protein kinase 1)
- DECR2 (2,4-dienoyl-CoA reductase 2)
- DPM2 (dolichyl-phosphate mannosyltransferase subunit 2, regulatory)
- DRD1 (dopamine receptor D1)
- DTX2 (deltex E3 ubiquitin ligase 2)
- ECD (ecdysoneless cell cycle regulator)
- EDA (ectodysplasin A)
- EHMT1 (euchromatic histone lysine methyltransferase 1)
- ELP4 (elongator acetyltransferase complex subunit 4)
- ENDOU (endonuclease, poly(U) specific)
- ESR1 (estrogen receptor 1)
- ETNPPL (ethanolamine-phosphate phospho-lyase)
- FAM13B (family with sequence similarity 13 member B)
- FGA (fibrinogen alpha chain)
- FOXC2 (forkhead box C2)
- FOXG1 (forkhead box G1)
- FRMPD4 (FERM and PDZ domain containing 4)
- FRS2 (fibroblast growth factor receptor substrate 2)
- GNG5 (G protein subunit gamma 5)
- GPATCH8 (G-patch domain containing 8)
- GRIN1 (glutamate ionotropic receptor NMDA type subunit 1)
- H1-6 (H1.6 linker histone, cluster member)
- H2BC21 (H2B clustered histone 21)
- H2BC4 (H2B clustered histone 4)
- HEMK1 (HemK methyltransferase 1, mitochondrial release factors N(5)-glutamine)
- HNF4A (hepatocyte nuclear factor 4 alpha)
- HOXA11 (homeobox A11)
- HOXB8 (homeobox B8)
- HSPH1 (heat shock protein family H (Hsp110) member 1)
- HTR3A (5-hydroxytryptamine receptor 3A)
- IGHM (immunoglobulin heavy constant mu)
- IMPDH1 (inosine monophosphate dehydrogenase 1)
- ISYNA1 (inositol-3-phosphate synthase 1)
- JPT2 (Jupiter microtubule associated homolog 2)
- LAP3 (leucine aminopeptidase 3)
- MACIR (macrophage immunometabolism regulator)
- MAP2K3 (mitogen-activated protein kinase kinase 3)
- MIA2 (MIA SH3 domain ER export factor 2)
- NPHP4 (nephrocystin 4)
- NR3C1 (nuclear receptor subfamily 3 group C member 1)
- NR3C2 (nuclear receptor subfamily 3 group C member 2)
- NRG1 (neuregulin 1)
- NUDT7 (nudix hydrolase 7)
- PGM1 (phosphoglucomutase 1)
- PMS2P3 (PMS1 homolog 2, mismatch repair system component pseudogene 3)
- PRCP (prolylcarboxypeptidase)
- PTK2B (protein tyrosine kinase 2 beta)
- SOX11 (SRY-box transcription factor 11)
- STK10 (serine/threonine kinase 10)
- TAF7L (TATA-box binding protein associated factor 7 like)
- TBC1D9 (TBC1 domain family member 9)
- TEF (TEF transcription factor, PAR bZIP family member)
- TLCD3A (TLC domain containing 3A)
- VAPB (VAMP associated protein B and C)
- ZKSCAN5 (zinc finger with KRAB and SCAN domains 5)
- ZNF821 (zinc finger protein 821)
- ZNF83 (zinc finger protein 83)
- ZNF862 (zinc finger protein 862)
- ZNF91 (zinc finger protein 91)

Down-regulated or lower (72):
- PRKCI (protein kinase C iota)
- LINC00472 (long independently transcribed non-coding RNA 472)
- FBN1 (fibrillin 1)
- ANXA3 (annexin A3)
- DPF2 (double PHD fingers 2)
- TAPBPL (TAP binding protein like)
- B3GNT1
- HNRNPDL (heterogeneous nuclear ribonucleoprotein D like)
- MVB12B (multivesicular body subunit 12B)
- CYP4B1 (cytochrome P450 family 4 subfamily B member 1)
- UBR5 (ubiquitin protein ligase E3 component n-recognin 5)
- FGF18 (fibroblast growth factor 18)
- PPIC (peptidylprolyl isomerase C)
- GNRHR (gonadotropin releasing hormone receptor)
- ITGB5 (integrin subunit beta 5)
- FN1 (fibronectin 1)
- EPB41L1 (erythrocyte membrane protein band 4.1 like 1)
- OPLAH (5-oxoprolinase, ATP-hydrolysing)
- GCLC (glutamate-cysteine ligase catalytic subunit)
- ZMIZ1 (zinc finger MIZ-type containing 1)
- GNB1 (G protein subunit beta 1)
- AP1M2 (adaptor related protein complex 1 subunit mu 2)
- IL6ST (interleukin 6 cytokine family signal transducer)
- INPP5D (inositol polyphosphate-5-phosphatase D)
- BCAT2 (branched chain amino acid transaminase 2)
- IFT81 (intraflagellar transport 81)
- TUBB6 (tubulin beta 6 class V)
- KATNA1 (katanin catalytic subunit A1)
- CDKN1C (cyclin dependent kinase inhibitor 1C)
- PGAM1 (phosphoglycerate mutase 1)
- ARL1 (ARF like GTPase 1)
- DPP4 (dipeptidyl peptidase 4)
- ASGR1 (asialoglycoprotein receptor 1)
- HSD17B12 (hydroxysteroid 17-beta dehydrogenase 12)
- GPAA1 (glycosylphosphatidylinositol anchor attachment 1)
- DDB2 (damage specific DNA binding protein 2)
- WDR83OS (WD repeat domain 83 opposite strand)
- APBA2 (amyloid beta precursor protein binding family A member 2)
- HUS1 (HUS1 checkpoint clamp component)
- KPNA6 (karyopherin subunit alpha 6)
- CASKIN2 (CASK interacting protein 2)
- MAP3K12 (mitogen-activated protein kinase kinase kinase 12)
- ANO10 (anoctamin 10)
- PPP1R7 (protein phosphatase 1 regulatory subunit 7)
- DHDDS (dehydrodolichyl diphosphate synthase subunit)
- EYA2 (EYA transcriptional coactivator and phosphatase 2)
- ALDOA (aldolase, fructose-bisphosphate A)
- KRT19P2 (keratin 19 pseudogene 2)
- DYNLL1 (dynein light chain LC8-type 1)
- KCNJ12 (potassium inwardly rectifying channel subfamily J member 12)
- CREBBP (CREB binding lysine acetyltransferase)
- ANKRD36BP2 (ankyrin repeat domain 36B pseudogene 2)
- ATP2B2 (ATPase plasma membrane Ca2+ transporting 2)
- NRP2 (neuropilin 2)
- ERAP1 (endoplasmic reticulum aminopeptidase 1)
- SGF29 (SAGA complex associated factor 29)
- KIF5B (kinesin family member 5B)
- C8orf44 (chromosome 8 putative open reading frame 44)
- DMAC2L (distal membrane arm assembly component 2 like)
- RBKS (ribokinase)
- OR7C1 (olfactory receptor family 7 subfamily C member 1)
- ACAT1 (acetyl-CoA acetyltransferase 1)
- HFE (homeostatic iron regulator)
- ABCG1 (ATP binding cassette subfamily G member 1)
- VAMP2 (vesicle associated membrane protein 2)
- SYT11 (synaptotagmin 11)
- CLEC1B (C-type lectin domain family 1 member B)
- ZNF33B (zinc finger protein 33B)
- BAZ2A (bromodomain adjacent to zinc finger domain 2A)
- ITCH (itchy E3 ubiquitin protein ligase)
- B3GALT1 (beta-1,3-galactosyltransferase 1)
- TMCO1 (transmembrane and coiled-coil domains 1)

Set: CPC009 MCF7 6H-BRD-K97534490-10.0
